Organism: Homo sapiens
Source: Harmonizome dataset Tahoe Therapeutics Tahoe 100M Perturbation Atlas
Set type: drug perturbation
Association: gene-drug perturbation associations by differential expression of gene following drug perturbation
Measurement: gene expression by RNA-seq

Increased expression (100):
SPARC HSP90AB1 RPS12 MT2A MYH9 NAV2 RPS3 ZNF292 HSP90AA1 FLNA PRELID2 RPL37A ASPH NAP1L1 PCBP2 RUNX1 OGA TRIO CDH13 RBMS3 MXI1 CADM1 NPM1 RPL9 MYOF
PNISR FMNL2 EEF2 CDK19 B2M IGFN1 MBNL2 HSPD1 ENO1 RAI1 SYNJ2 ABCA5 APLP2 HNRNPA1 TPM3 TIMP2 FHIP1A UBA6 RPL7 EPB41L2 RPS17 ZMIZ1 ESYT2 CREB5 CEP250
DSTN EGLN1 YEATS2 GALNT2 FLNB JMJD1C TBC1D5 HELZ MIDEAS UGCG SLC39A11 DTNA AKAP9 RPS8 RPS6 PHC3 RPL7A IL1RAPL1 UBR2 EEF1G RPL13A MATR3 PTEN TMEM14B FAM13A
RPLP2 RB1CC1 SET APP SDC4 RPL23 TRPM7 GADD45B SMC3 AMPD3 EEF1A1 RPL26 EFNA5 MAPK14 GLS2 TSC22D2 TTC3 GOLGA4 RPL12 RPL5 SLC41A2 ANXA1 MLLT10 CRIM1 ANKRD36

Decreased expression (100):
GAPDH FN1 GLIS3 IGFBP3 VCL BICC1 IER3 HSPA5 SOD2 KYNU MARCKS VCAN EXT1 FTH1 IQCJ-SCHIP1 DCBLD2 ZBTB38 SLC38A2 PAPPA FRMD4A RAI14 HSP90B1 HMGA2 COL6A3 NABP1
HIF1A ZFAND3 UBC PALLD ZSWIM6 ABCA1 SMAD3 THBS1 SCD CANX ATP2B1 NAMPT NAV1 RIGI PDE10A GNB1 EGR1 EPAS1 HLA-B LOC112694756 ZMYND8 VMP1 ETS1 DIAPH2 BTG1
AHNAK TUBB INHBA RAB7A IFIT3 PHLDA1 AKAP12 TFPI PNRC1 PARP14 P4HA2 NR3C1 NHS PHLDB2 ACSL4 QKI RRBP1 SLC38A1 OSMR MAP1B PGK1 RND3 COL1A1 DCBLD1 RNF213
CTSB ADAM12 GOPC TOP1 GREM1 PTPN12 CXCL8 IFI6 FBXO11 CTSD INTS6 EIF1 IL6 TRIP12 HLA-E LOX CLIC4 AFF4 ACTG1 LHFPL2 PLOD2 SMAD2 GNAS FAM20C GOLGB1

Gene list: Ralimetinib dimesylate_SNU-423
Ralimetinib dimesylate perturbation in SNU-423 cell line (Tahoe Therapeutics)
